# CPC006 AGS 6H-cot-10b-44.4

Organism: Homo sapiens
Source: Enrichr library LINCS L1000 Chem Pert
Set type: genes differentially expressed after treatment with a drug or compound
Resource: https://clue.io/

Up-regulated or higher (111):
ABLIM1, ACTG1, ADCK2, ADH5, AGO2, AHR, AKR1B1, ALDH3A2, ANKRD49, ANP32A, ANXA11, AP1M2, ARID5B, ARIH1, ASCC1, ASRGL1, ATP6V0C, ATXN10, ATXN2L, BFSP2, C2CD5, CALCRL, CBLL1, CCL25, CCNB1,
CCND2, CDC45, CDHR1, CEP68, CEP76, CFH, CHRNA9, CLU, CPD, DCAF11, DDB2, DDX10, DECR2, DICER1, DLEC1, DMWD, DPM2, DRD2, DSTNP2, DYNC2LI1, EDA, EDEM2, EDEM3, EIF3M, ENSA,
EPOR, ERLIN1, ETF1, FAIM, FBXO24, FBXO9, FOXRED2, GLUL, GPR107, GREM2, HNRNPAB, IGFBP1, IGFBP2, IL22RA1, IMPDH1, ITGA4, ITPR1, JPT2, KCND3, KCNH4, LINC00472, LY75, MAB21L1, MEAK7, MIA2,
MYC, NAXD, NFIB, NPM1, NPM3, NR2F6, OGT, PACSIN3, PGRMC1, PLCE1, PNLIPRP2, POLE2, PPARG, PPP6R1, PTMA, PTPRC, PUF60, RARB, RASGRF1, RTCB, RTN3, SH3BP5, SLC27A3, SORBS3, ST3GAL6,
SYK, TCERG1, TCF12, UBQLN2, VWA7, WASHC3, XPO7, ZNF839, ZNF84, ZNRF4, ZP2

Down-regulated or lower (161):
CAPN9, NPR2, PGRMC1, HOXA2, PRR5, CD7, AICDA, RFPL2, SNTB2, PBX1, CYP3A43, NPEPL1, PLSCR2, EHMT1, ATF7IP, SLC22A1, IQGAP1, CLOCK, SLC38A7, CLN3, SPINK2, STAMBP, SNHG20, EGOT, ADK,
SOX11, OXCT1, RPL18, LRP10, SLC30A10, ESRRA, SRGN, DNAJC4, EDA2R, CRYZ, SQLE, PTPN13, CCL5, KLF9, CHD5, BHLHE41, TWF2, RGS5, SSTR3, DNAH3, KSR1, TBPL1, SKIC2, CDK10, HES1,
RNASEH2A, PCM1, BBS4, NRIP3, CDH18, TAPBPL, PPP1R14B, ARHGEF40, SERPINB13, COPZ2, CLN5, SRC, LINC00115, RPL31, SPPL2B, ASB1, GPX1, SNAPC3, ATP5MJ, RAP2A, COL4A6, TIMM9, SEC61A2, ALDH9A1, PRX,
RFX1, SPAG7, BABAM2, HCG4B, RPA1, SLC38A6, SLC3A2, SOD2, RREB1, HGF, PODXL, LPGAT1, GPD2, GFPT1, CRYZL1, SGF29, PPIG, APOC1, LRPAP1, BEGAIN, CDC42, STAT5B, AK2, ACO2, GATA3,
CLEC1B, ALDOA, QTGAL, PQBP1, DBP, ECEL1, NCK2, CHD7, PAIP1, DAXX, COPZ1, PPIL2, ZNF148, PLXDC1, PLP1, DBH, PMVK, DDX17, CHIC2, ZFAND5, ADM, COL5A1, REEP4, PMEPA1, FKBP1A,
SRPK3, ANKRD12, CIB2, RIMS2, EML3, CD6, ACKR1, PLS3, LRRC15, PLXNA1, ASB8, GMDS, FOXM1, DDX47, ARHGAP25, ICAM3, TMEM97, PLXNB1, CD300A, NRAS, GPATCH3, KRTAP9-9, KPNB1, NQO2, DNAH6,
CAPRIN1, SLC29A1, ATP2C1, DPH5, CASKIN2, FKBP4, CD8B, PPID, SIKE1, POLR3F, SMNDC1
